Organism: Homo sapiens
Source: Harmonizome dataset NIBR DRUG-seq U2OS MoA Box Gene Expression Profiles
Set type: drug perturbation
Association: gene-drug perturbation associations by differential expression of gene following drug perturbation
Measurement: gene expression by RNA-seq

Increased expression (2):
ERVW-1, THOC6

Decreased expression (2):
- ORAI1 (ORAI calcium release-activated calcium modulator 1)
- TUBB (tubulin beta class I)

Set: AF-76-FL46_1uM
Dose=1uM, Gabexate, NF-kappaB (NFKB) Activation Inhibitors;MATE1 Inhibitors;Tryptase Inhibitors;AP-1 Inhibitors targeting TPSAB1, SLC47A1, JUN (Novartis, 3447)
Link: https://pubchem.ncbi.nlm.nih.gov/compound/3447
